# GSE186810,GSE186813 3 V 0 FURIN MOUSE

Organism: Mus musculus
Source: Enrichr library RummaGEO DrugPerturbations 2025
Set type: genes differentially expressed after treatment with a drug or compound
Resource: https://rummageo.com/

Up-regulated or higher (8):
- Nectin1 (nectin cell adhesion molecule 1)
- Six1 (sine oculis-related homeobox 1)
- Spink2 (serine peptidase inhibitor, Kazal type 2)
- Pls1 (plastin 1 (I-isoform))
- Stom (stomatin)
- Kalrn (kalirin, RhoGEF kinase)
- Ttc39b (tetratricopeptide repeat domain 39B)
- Strbp (spermatid perinuclear RNA binding protein)

Study: GSE186810, GSE186813
